Gene set: Gliclazide
Species: Homo sapiens
Database: Enrichr library Proteomics Drug Atlas 2023
Set type: proteins whose abundance changes after treatment with a compound
Resource: https://www.nature.com/articles/s41587-022-01539-0

Up-regulated or higher (143):
- ABCA13 (ATP binding cassette subfamily A member 13)
- ACAP3 (ArfGAP with coiled-coil, ankyrin repeat and PH domains 3)
- ACP1 (acid phosphatase 1)
- ADCY10 (adenylate cyclase 10)
- AGTPBP1 (ATP/GTP binding carboxypeptidase 1)
- ARHGAP11A (Rho GTPase activating protein 11A)
- ARHGEF39 (Rho guanine nucleotide exchange factor 39)
- ATAD5 (ATPase family AAA domain containing 5)
- ATG2A (autophagy related 2A)
- AUNIP (aurora kinase A and ninein interacting protein)
- BAG4 (BAG cochaperone 4)
- BRD10 (bromodomain containing 10)
- BUB1B (BUB1 mitotic checkpoint serine/threonine kinase B)
- CBLC (Cbl proto-oncogene C)
- CBX7 (chromobox 7)
- CCNF (cyclin F)
- CDC20 (cell division cycle 20)
- CDCA5 (cell division cycle associated 5)
- CENPH (centromere protein H)
- CEP57 (centrosomal protein 57)
- COMMD4 (COMM domain containing 4)
- COX16 (cytochrome c oxidase assembly factor COX16)
- CSNK1G3 (casein kinase 1 gamma 3)
- DAAM1 (dishevelled associated activator of morphogenesis 1)
- DEF8 (differentially expressed in FDCP 8 homolog)
- DEPDC1 (DEP domain containing 1)
- DIXDC1 (DIX domain containing 1)
- DNA2 (DNA replication helicase/nuclease 2)
- DOHH (deoxyhypusine hydroxylase)
- DYNC2LI1 (dynein cytoplasmic 2 light intermediate chain 1)
- DZIP3 (DAZ interacting zinc finger protein 3)
- EHF (ETS homologous factor)
- ETS2 (ETS proto-oncogene 2, transcription factor)
- EWSR1 (EWS RNA binding protein 1)
- FAM199X (family with sequence similarity 199, X-linked)
- FDXACB1 (ferredoxin-fold anticodon binding domain containing 1)
- FEM1A (fem-1 homolog A)
- FOXM1 (forkhead box M1)
- FRMPD1 (FERM and PDZ domain containing 1)
- FSIP2 (fibrous sheath interacting protein 2)
- FZD1 (frizzled class receptor 1)
- FZD7 (frizzled class receptor 7)
- G2E3 (G2/M-phase specific E3 ubiquitin protein ligase)
- GEN1 (GEN1 structure-specific endonuclease)
- GNG5 (G protein subunit gamma 5)
- GRK3 (G protein-coupled receptor kinase 3)
- GSTO2 (glutathione S-transferase omega 2)
- H1-5 (H1.5 linker histone, cluster member)
- HACD2 (3-hydroxyacyl-CoA dehydratase 2)
- HAUS7 (HAUS augmin like complex subunit 7)
- HDAC5 (histone deacetylase 5)
- HEXD (hexosaminidase D)
- HNRNPU (heterogeneous nuclear ribonucleoprotein U)
- HYLS1 (HYLS1 centriolar and ciliogenesis associated)
- IFT54 (intraflagellar transport 54)
- KAT5 (lysine acetyltransferase 5)
- KCNK5 (potassium two pore domain channel subfamily K member 5)
- KLHL29 (kelch like family member 29)
- KMT5B (lysine methyltransferase 5B)
- LDB1 (LIM domain binding 1)
- LMF1 (lipase maturation factor 1)
- LMO4 (LIM domain only 4)
- LSM14B (LSM family member 14B)
- MAFF (MAF bZIP transcription factor F)
- MAGEA12 (MAGE family member A12)
- MAP2K5 (mitogen-activated protein kinase kinase 5)
- MARCHF6 (membrane associated ring-CH-type finger 6)
- MAZ (MYC associated zinc finger protein)
- MEF2A (myocyte enhancer factor 2A)
- MGAT4B (alpha-1,3-mannosyl-glycoprotein 4-beta-N-acetylglucosaminyltransferase B)
- NADK (NAD kinase)
- NAV3 (neuron navigator 3)
- NCAM1 (neural cell adhesion molecule 1)
- NCOR1 (nuclear receptor corepressor 1)
- PABPC1 (poly(A) binding protein cytoplasmic 1)
- PIP5K1C (phosphatidylinositol-4-phosphate 5-kinase type 1 gamma)
- PLEKHA2 (pleckstrin homology domain containing A2)
- PLK1 (polo like kinase 1)
- PPFIBP1 (PPFIB scaffold protein 1)
- PPP1R15B (protein phosphatase 1 regulatory subunit 15B)
- PRDM4 (PR/SET domain 4)
- PRICKLE3 (prickle planar cell polarity protein 3)
- PRMT6 (protein arginine methyltransferase 6)
- PRR5 (proline rich 5)
- PTPRU (protein tyrosine phosphatase receptor type U)
- PTTG1 (PTTG1 regulator of sister chromatid separation, securin)
- PWWP3A (PWWP domain containing 3A, DNA repair factor)
- RAB28 (RAB28, member RAS oncogene family)
- RABEP2 (rabaptin, RAB GTPase binding effector protein 2)
- RAD51 (RAD51 recombinase)
- RARA (retinoic acid receptor alpha)
- RBL1 (RB transcriptional corepressor like 1)
- RBPJL (recombination signal binding protein for immunoglobulin kappa J region like)
- RFTN1 (raftlin, lipid raft linker 1)
- RNF145 (ring finger protein 145)
- RPL14 (ribosomal protein L14)
- RPL37 (ribosomal protein L37)
- RPS18 (ribosomal protein S18)
- RUNDC1 (RUN domain containing 1)
- SATB2 (SATB homeobox 2)
- SCARA3 (scavenger receptor class A member 3)
- SCLT1 (sodium channel and clathrin linker 1)
- SEMA3A (semaphorin 3A)
- SHPRH (SNF2 histone linker PHD RING helicase)
- SLC1A3 (solute carrier family 1 member 3)
- SLC25A39 (solute carrier family 25 member 39)
- SLC38A7 (solute carrier family 38 member 7)
- SLF2 (SMC5/6 complex localization factor 2)
- SMAD3 (SMAD family member 3)
- SMIM19 (small integral membrane protein 19)
- SNAPC1 (small nuclear RNA activating complex polypeptide 1)
- SPEG (striated muscle enriched protein kinase)
- ST6GALNAC4 (ST6 N-acetylgalactosaminide alpha-2,6-sialyltransferase 4)
- STC2 (stanniocalcin 2)
- STK35 (serine/threonine kinase 35)
- SUV39H2 (SUV39H2 histone lysine methyltransferase)
- TFAP4 (transcription factor AP-4)
- TMCO4 (transmembrane and coiled-coil domains 4)
- TMEM128 (transmembrane protein 128)
- TMEM64 (transmembrane protein 64)
- TNFAIP1 (TNF alpha induced protein 1)
- TNNC2 (troponin C2, fast skeletal type)
- TONSL (tonsoku like, DNA repair protein)
- TP73 (tumor protein p73)
- TRMT44 (tRNA methyltransferase 44 homolog)
- TROAP (trophinin associated protein)
- TSPAN4 (tetraspanin 4)
- TUBAL3 (tubulin alpha like 3)
- TVP23C (trans-golgi network vesicle protein 23 homolog C)
- UBE3D (ubiquitin protein ligase E3D)
- ULK1 (unc-51 like autophagy activating kinase 1)
- USP1 (ubiquitin specific peptidase 1)
- VAMP8 (vesicle associated membrane protein 8)
- YBX3 (Y-box binding protein 3)
- ZCCHC14 (zinc finger CCHC-type containing 14)
- ZMYND19 (zinc finger MYND-type containing 19)
- ZNF124 (zinc finger protein 124)
- ZNF449 (zinc finger protein 449)
- ZNF496 (zinc finger protein 496)
- ZNF511 (zinc finger protein 511)
- ZNF544 (zinc finger protein 544)
- ZSCAN25 (zinc finger and SCAN domain containing 25)
- ZSWIM1 (zinc finger SWIM-type containing 1)

Down-regulated or lower (147):
ABHD4 ADGRL1 AGRN ALPK3 APOBEC3F ARHGEF35 ASIC1 ATF3 ATP7B BLOC1S2 BRD3 C4BPA CA8 CAMKMT CBR3 CCDC112 CCNYL1 CD58 CD63 CDC42EP3 CEP63 CEP89 CHCHD4 CLCN6 CLTB
CRCP CRLF1 CRYBG2 CYP4F22 DBI DDAH2 DHRS2 DTX2 DUSP22 ELAC1 ENSA ERG28 F2R FAM53C FAM8A1 FARP2 FBXL14 FBXL2 FTH1 FTL FURIN GGACT GLS GORASP1 GREB1
GRN HECW1 HEXIM2 HSD17B8 HYAL2 IFI30 IGSF8 INHBA KANK3 KIAA0513 KIRREL1 LAMA3 LCP1 LMBRD1 LPCAT3 LRP10 LRP6 MACO1 MAP2 MARK2 MCFD2 METTL26 MFHAS1 MIMS2 MRC2
MRNIP NENF NFATC2 NIT1 NKIRAS2 OPTN PAIP2 PCDH1 PDE5A PDP2 PEMT PHF13 PI4K2A PICK1 PIGH PIK3CD PLD1 PLEKHG4 PLEKHM1 PLIN2 PPP1R2B PRR36 PWWP2B QTMAN RAB37
RAB8B RAC2 RAPGEF2 RASSF3 RETSAT RNASET2 RNF13 RNF146 RPE RUNX2 SARDH SCAND1 SGTB SHFL SLC16A6 SLC25A4 SLC39A4 SNX15 SNX16 SNX19 SPC24 SPPL2A STARD4 SUPT7L SYNE3
TAF1D TDRKH TEP1 TEPSIN TIMM10B TIMP2 TINAGL1 TM7SF2 TMCC3 TMEM185B TMEM263 TMEM59 TNFSF9 TPM4 TRPM7 TSPAN3 TYK2 UNC5B ZNF12 ZNF302 ZNF37A ZNF503
